Gene set: CPC006 DV90 6H-chemistry 2804-10.0
Species: Homo sapiens
Database: Enrichr library LINCS L1000 Chem Pert
Set type: genes differentially expressed after treatment with a drug or compound
Resource: https://clue.io/

Up-regulated or higher (104):
- PRCP (prolylcarboxypeptidase)
- NPM3 (nucleophosmin/nucleoplasmin 3)
- ACSBG1 (acyl-CoA synthetase bubblegum family member 1)
- HMBS (hydroxymethylbilane synthase)
- ETV2 (ETS variant transcription factor 2)
- ATP6V1E1 (ATPase H+ transporting V1 subunit E1)
- CALM3 (calmodulin 3)
- HADHA (hydroxyacyl-CoA dehydrogenase trifunctional multienzyme complex subunit alpha)
- ISG20 (interferon stimulated exonuclease gene 20)
- SLC27A3 (solute carrier family 27 member 3)
- AMZ2 (archaelysin family metallopeptidase 2)
- MELK (maternal embryonic leucine zipper kinase)
- CETN1 (centrin 1)
- PATZ1 (POZ/BTB and AT hook containing zinc finger 1)
- NPAS2 (neuronal PAS domain protein 2)
- EDEM3 (ER degradation enhancing alpha-mannosidase like protein 3)
- CD44 (CD44 molecule (IN blood group))
- ITGA4 (integrin subunit alpha 4)
- POU5F1P4 (POU class 5 homeobox 1 pseudogene 4)
- INVS (inversin)
- ERLIN1 (ER lipid raft associated 1)
- MOG (myelin oligodendrocyte glycoprotein)
- UBE3B (ubiquitin protein ligase E3B)
- APEH (acylaminoacyl-peptide hydrolase)
- MAP2K4 (mitogen-activated protein kinase kinase 4)
- POLG2 (DNA polymerase gamma 2, accessory subunit)
- HEMK1 (HemK methyltransferase 1, mitochondrial release factors N(5)-glutamine)
- BAZ2A (bromodomain adjacent to zinc finger domain 2A)
- GRIK1 (glutamate ionotropic receptor kainate type subunit 1)
- RNF34 (ring finger protein 34)
- CASP6 (caspase 6)
- NREP (neuronal regeneration related protein)
- ESR1 (estrogen receptor 1)
- GPR22 (G protein-coupled receptor 22)
- HNF4G (hepatocyte nuclear factor 4 gamma)
- GOLGA2 (golgin A2)
- ENTREP3 (endosomal transmembrane epsin interactor 3)
- DICER1 (dicer 1, ribonuclease III)
- C11orf71 (chromosome 11 open reading frame 71)
- NPM1 (nucleophosmin 1)
- CCND2 (cyclin D2)
- ARHGAP25 (Rho GTPase activating protein 25)
- APOBEC3A (apolipoprotein B mRNA editing enzyme catalytic subunit 3A)
- BOP1 (BOP1 ribosomal biogenesis factor)
- AKIRIN2-AS1
- AKAP8L (A-kinase anchoring protein 8 like)
- CST8 (cystatin 8)
- TAF6 (TATA-box binding protein associated factor 6)
- AASS (aminoadipate-semialdehyde synthase)
- MEAK7 (MTOR associated protein MEAK7)
- CCDC59 (coiled-coil domain containing 59)
- OGFOD1 (2-oxoglutarate and iron dependent oxygenase domain containing 1)
- ATP11B (ATPase phospholipid transporting 11B (putative))
- CYP1A2 (cytochrome P450 family 1 subfamily A member 2)
- ARL4C (ARF like GTPase 4C)
- PHGDH (phosphoglycerate dehydrogenase)
- AURKA (aurora kinase A)
- CYLD (CYLD lysine 63 deubiquitinase)
- CLCN3 (Cl-/H+ antiporter 3)
- CCDC144A (coiled-coil domain containing 144A)
- SMG7-AS1 (SMG7 antisense RNA 1)
- ACTG1 (actin gamma 1)
- ATRAID (all-trans retinoic acid induced differentiation factor)
- LYRM1 (LYR motif containing 1)
- TCP10L3 (t-complex 10 like 3 (pseudogene))
- SH3BP5 (SH3 domain binding protein 5)
- MSX1 (msh homeobox 1)
- CTSS (cathepsin S)
- HSP90B1 (heat shock protein 90 beta family member 1)
- ATAD2 (ATPase family AAA domain containing 2)
- FN1 (fibronectin 1)
- OTOF (otoferlin)
- UBQLN2 (ubiquilin 2)
- ANXA2P2 (annexin A2 pseudogene 2)
- RAB11B (RAB11B, member RAS oncogene family)
- ALDOB (aldolase, fructose-bisphosphate B)
- APOBEC3B (apolipoprotein B mRNA editing enzyme catalytic subunit 3B)
- ASCC1 (activating signal cointegrator 1 complex subunit 1)
- OR10J1 (olfactory receptor family 10 subfamily J member 1)
- PIP4K2C (phosphatidylinositol-5-phosphate 4-kinase type 2 gamma)
- NCK1 (NCK adaptor protein 1)
- CCND1 (cyclin D1)
- ANXA2P1 (annexin A2 pseudogene 1)
- BSPRY (B-box and SPRY domain containing)
- HSPG2 (heparan sulfate proteoglycan 2)
- REEP5 (receptor accessory protein 5)
- CLN5 (CLN5 lysosomal BMP synthase)
- TMEM97 (transmembrane protein 97)
- COPZ1 (coat protein complex I subunit zeta 1)
- ZNF586 (zinc finger protein 586)
- DLEC1 (DLEC1 cilia and flagella associated protein)
- ADH5 (alcohol dehydrogenase 5 (class III), chi polypeptide)
- CCL25 (C-C motif chemokine ligand 25)
- MYO1F (myosin IF)
- DERA (deoxyribose-phosphate aldolase)
- ARL2BP (ARF like GTPase 2 binding protein)
- P2RY13 (purinergic receptor P2Y13)
- HEATR1 (HEAT repeat containing 1)
- ARFGEF1 (ARF guanine nucleotide exchange factor 1)
- FOXJ2 (forkhead box J2)
- KRT31 (keratin 31)
- KLF9 (KLF transcription factor 9)
- PTK2B (protein tyrosine kinase 2 beta)
- ACO2 (aconitase 2)

Down-regulated or lower (46):
- EYA2 (EYA transcriptional coactivator and phosphatase 2)
- FGF14 (fibroblast growth factor 14)
- PIK3CA (phosphatidylinositol-4,5-bisphosphate 3-kinase catalytic subunit alpha)
- APMAP (adipocyte plasma membrane associated protein)
- FAM222B (family with sequence similarity 222 member B)
- HTR3A (5-hydroxytryptamine receptor 3A)
- GABBR2 (gamma-aminobutyric acid type B receptor subunit 2)
- CNTNAP1 (contactin associated protein 1)
- CNGA1 (cyclic nucleotide gated channel subunit alpha 1)
- KIF22 (kinesin family member 22)
- SEC63 (SEC63 protein translocation regulator)
- TSPYL4 (TSPY like 4)
- ALDH18A1 (aldehyde dehydrogenase 18 family member A1)
- ANK2 (ankyrin 2)
- CASP3 (caspase 3)
- FMO2 (flavin containing dimethylaniline monoxygenase 2)
- GINS1 (GINS complex subunit 1)
- BBS4 (Bardet-Biedl syndrome 4)
- NALF2 (NALCN channel auxiliary factor 2)
- COPB2 (coat protein complex I subunit beta 2)
- EPB41L1 (erythrocyte membrane protein band 4.1 like 1)
- BTBD3 (BTB domain containing 3)
- YRDC (yrdC N6-threonylcarbamoyltransferase domain containing)
- DPT (dermatopontin)
- FUT6 (fucosyltransferase 6)
- SMYD3 (SET and MYND domain containing 3)
- GAS8-AS1 (GAS8 antisense RNA 1)
- BABAM2 (BRISC and BRCA1 A complex member 2)
- HNRNPD (heterogeneous nuclear ribonucleoprotein D)
- CADM4 (cell adhesion molecule 4)
- PHKB (phosphorylase kinase regulatory subunit beta)
- S100A4 (S100 calcium binding protein A4)
- CLPTM1 (CLPTM1 regulator of GABA type A receptor forward trafficking)
- LPGAT1 (lysophosphatidylglycerol acyltransferase 1)
- JADE2 (jade family PHD finger 2)
- NUBP2 (NUBP iron-sulfur cluster assembly factor 2, cytosolic)
- DCTN1 (dynactin subunit 1)
- ADSL (adenylosuccinate lyase)
- ACRV1 (acrosomal vesicle protein 1)
- CD3E (CD3 epsilon subunit of T-cell receptor complex)
- CRYZ (crystallin zeta)
- EGFR (epidermal growth factor receptor)
- B4GALT1 (beta-1,4-galactosyltransferase 1)
- CDK10 (cyclin dependent kinase 10)
- JMJD6 (jumonji domain containing 6, arginine demethylase and lysine hydroxylase)
- KCNJ12 (potassium inwardly rectifying channel subfamily J member 12)
